Gene list: CPC006 HCC515 6H-BRD-K90999434-10.0
Species: Homo sapiens
Database: Enrichr library LINCS L1000 Chem Pert
Set type: genes differentially expressed after treatment with a drug or compound
Resource: https://clue.io/

Up-regulated or higher (36):
- BRCA2 (BRCA2 DNA repair associated)
- ZNF783 (zinc finger protein 783)
- DUSP6 (dual specificity phosphatase 6)
- ASGR2 (asialoglycoprotein receptor 2)
- ZNF79 (zinc finger protein 79)
- STK39 (serine/threonine kinase 39)
- ABCA6 (ATP binding cassette subfamily A member 6)
- BTBD7 (BTB domain containing 7)
- SPR (sepiapterin reductase)
- KIAA0753 (KIAA0753)
- HIC2 (HIC ZBTB transcriptional repressor 2)
- CDK1 (cyclin dependent kinase 1)
- AKAP13 (A-kinase anchoring protein 13)
- ZNHIT6 (zinc finger HIT-type containing 6)
- C6orf47 (chromosome 6 open reading frame 47)
- ACTL8 (actin like 8)
- RRP1B (ribosomal RNA processing 1B)
- EIF4B (eukaryotic translation initiation factor 4B)
- AZGP1P1 (AZGP1 pseudogene 1)
- ARFRP1 (ARF related protein 1)
- NAXD (NAD(P)HX dehydratase)
- LOC440434
- NOTCH1 (notch receptor 1)
- ERAP1 (endoplasmic reticulum aminopeptidase 1)
- KARS1 (lysyl-tRNA synthetase 1)
- ARID4B (AT-rich interaction domain 4B)
- KCND3 (potassium voltage-gated channel subfamily D member 3)
- ZNHIT2 (zinc finger HIT-type containing 2)
- DSG2 (desmoglein 2)
- AKR7A3 (aldo-keto reductase family 7 member A3)
- DUSP7 (dual specificity phosphatase 7)
- AAK1 (AP2 associated kinase 1)
- DCUN1D4 (defective in cullin neddylation 1 domain containing 4)
- ABCC3 (ATP binding cassette subfamily C member 3)
- ABI2 (abl interactor 2)
- CD4 (CD4 molecule)

Down-regulated or lower (15):
- ALDH3A2 (aldehyde dehydrogenase 3 family member A2)
- ALOX5AP (arachidonate 5-lipoxygenase activating protein)
- CACNA1I (calcium voltage-gated channel subunit alpha1 I)
- CCDC15 (coiled-coil domain containing 15)
- CEP97 (centrosomal protein 97)
- CXCR1 (C-X-C motif chemokine receptor 1)
- HUS1 (HUS1 checkpoint clamp component)
- KIF14 (kinesin family member 14)
- KRIT1 (KRIT1 ankyrin repeat containing)
- MTCL1 (microtubule crosslinking factor 1)
- PDE4DIP (phosphodiesterase 4D interacting protein)
- PHKB (phosphorylase kinase regulatory subunit beta)
- PTPRC (protein tyrosine phosphatase receptor type C)
- SATB1 (SATB homeobox 1)
- SLC1A1 (solute carrier family 1 member 1)
